Organism: Homo sapiens
Source: Harmonizome dataset Tahoe Therapeutics Tahoe 100M Perturbation Atlas
Set type: drug perturbation
Association: gene-drug perturbation associations by differential expression of gene following drug perturbation
Measurement: gene expression by RNA-seq

Increased expression (100):
- SOX6 (SRY-box transcription factor 6)
- EZR (ezrin)
- ITGB1 (integrin subunit beta 1)
- ERO1A (endoplasmic reticulum oxidoreductase 1 alpha)
- HDAC9 (histone deacetylase 9)
- PDGFC (platelet derived growth factor C)
- ZEB1 (zinc finger E-box binding homeobox 1)
- ZNF292 (zinc finger protein 292)
- ZNF608 (zinc finger protein 608)
- PDE4D (phosphodiesterase 4D)
- ECT2 (epithelial cell transforming 2)
- PFN1 (profilin 1)
- IMMP2L (inner mitochondrial membrane peptidase subunit 2)
- EML4 (EMAP like 4)
- TJP1 (tight junction protein 1)
- EVI5 (ecotropic viral integration site 5)
- MINDY2 (MINDY lysine 48 deubiquitinase 2)
- DPYD (dihydropyrimidine dehydrogenase)
- ARL4C (ARF like GTPase 4C)
- FLNB (filamin B)
- RBPJ (recombination signal binding protein for immunoglobulin kappa J region)
- CITED2 (Cbp/p300 interacting transactivator with ED-rich tail 2)
- ADAM10 (ADAM metallopeptidase domain 10)
- BMP2K (BMP2 inducible kinase)
- SSBP2 (single stranded DNA binding protein 2)
- PRELID2 (PRELI domain containing 2)
- NUP58 (nucleoporin 58)
- BNIP3 (BCL2 interacting protein 3)
- CRIM1 (cysteine rich transmembrane BMP regulator 1)
- LOC112694756 (uncharaterized LOC112694756)
- TXNRD1 (thioredoxin reductase 1)
- GLS2 (glutaminase 2)
- GBE1 (1,4-alpha-glucan branching enzyme 1)
- FAT1 (FAT atypical cadherin 1)
- UBA6 (ubiquitin like modifier activating enzyme 6)
- TMEM65 (transmembrane protein 65)
- AHNAK (AHNAK nucleoprotein)
- HSPA9 (heat shock protein family A (Hsp70) member 9)
- ZFR (zinc finger RNA binding protein)
- RHOA (ras homolog family member A)
- FAM13A (family with sequence similarity 13 member A)
- DYRK1A (dual specificity tyrosine phosphorylation regulated kinase 1A)
- EEF2 (eukaryotic translation elongation factor 2)
- RNF145 (ring finger protein 145)
- HIVEP2 (HIVEP zinc finger 2)
- BTAF1 (B-TFIID TATA-box binding protein associated factor 1)
- NPAS2 (neuronal PAS domain protein 2)
- PTPN14 (protein tyrosine phosphatase non-receptor type 14)
- SPTAN1 (spectrin alpha, non-erythrocytic 1)
- TEAD1 (TEA domain transcription factor 1)
- SEPTIN11 (septin 11)
- SCD (stearoyl-CoA desaturase)
- PPP3CA (protein phosphatase 3 catalytic subunit alpha)
- MATR3 (matrin 3)
- MIS18BP1 (MIS18 binding protein 1)
- TCF7L2 (transcription factor 7 like 2)
- MAP3K14 (mitogen-activated protein kinase kinase kinase 14)
- PPP2R2A (protein phosphatase 2 regulatory subunit Balpha)
- SYNE2 (spectrin repeat containing nuclear envelope protein 2)
- ZMYM2 (zinc finger MYM-type containing 2)
- CDC73 (cell division cycle 73)
- ITCH (itchy E3 ubiquitin protein ligase)
- P4HA1 (prolyl 4-hydroxylase subunit alpha 1)
- UBR5 (ubiquitin protein ligase E3 component n-recognin 5)
- PKM (pyruvate kinase M1/2)
- TXNIP (thioredoxin interacting protein)
- ARID2 (AT-rich interaction domain 2)
- ZFAND3 (zinc finger AN1-type containing 3)
- ADAM9 (ADAM metallopeptidase domain 9)
- NCKAP1 (NCK associated protein 1)
- CCNL1 (cyclin L1)
- SPRY1 (sprouty RTK signaling antagonist 1)
- PCGF5 (polycomb group ring finger 5)
- MYO5C (myosin VC)
- ANXA1 (annexin A1)
- ZBTB38 (zinc finger and BTB domain containing 38)
- PDE4B (phosphodiesterase 4B)
- GLI2 (GLI family zinc finger 2)
- POTEF (POTE ankyrin domain family member F)
- HJURP (Holliday junction recognition protein)
- MKI67 (marker of proliferation Ki-67)
- AFF4 (ALF transcription elongation factor 4)
- BRWD1 (bromodomain and WD repeat domain containing 1)
- MEF2A (myocyte enhancer factor 2A)
- ERBIN (erbb2 interacting protein)
- MYOF (myoferlin)
- QKI (QKI, KH domain containing RNA binding)
- LOXL3 (lysyl oxidase like 3)
- USP24 (ubiquitin specific peptidase 24)
- EGLN1 (egl-9 family hypoxia inducible factor 1)
- XPO1 (exportin 1)
- GSPT1 (G1 to S phase transition 1)
- KDM4C (lysine demethylase 4C)
- VPS13B (vacuolar protein sorting 13 homolog B)
- SMCHD1 (structural maintenance of chromosomes flexible hinge domain containing 1)
- TAX1BP1 (Tax1 binding protein 1)
- TOB1 (transducer of ERBB2, 1)
- PIAS2 (protein inhibitor of activated STAT 2)
- PHIP (PHIP subunit of CUL4-Ring ligase complex)
- NAMPT (nicotinamide phosphoribosyltransferase)

Decreased expression (100):
- PTMA (prothymosin alpha)
- TPT1 (tumor protein, translationally-controlled 1)
- GAPDH (glyceraldehyde-3-phosphate dehydrogenase)
- RPS6 (ribosomal protein S6)
- RPL31 (ribosomal protein L31)
- RPS3 (ribosomal protein S3)
- RPS8 (ribosomal protein S8)
- CPED1 (cadherin like and PC-esterase domain containing 1)
- RPS13 (ribosomal protein S13)
- RPL19 (ribosomal protein L19)
- RPS27A (ribosomal protein S27a)
- RPL35A (ribosomal protein L35a)
- RPL9 (ribosomal protein L9)
- RPS24 (ribosomal protein S24)
- RPL34 (ribosomal protein L34)
- RPS25 (ribosomal protein S25)
- RPL26 (ribosomal protein L26)
- RPS23 (ribosomal protein S23)
- RPLP1 (ribosomal protein lateral stalk subunit P1)
- RPS12 (ribosomal protein S12)
- RPL37A (ribosomal protein L37a)
- HLA-B (major histocompatibility complex, class I, B)
- HSPA5 (heat shock protein family A (Hsp70) member 5)
- YWHAB (tyrosine 3-monooxygenase/tryptophan 5-monooxygenase activation protein beta)
- TM4SF1 (transmembrane 4 L six family member 1)
- RPL11 (ribosomal protein L11)
- ENOX1 (ecto-NOX disulfide-thiol exchanger 1)
- RPL30 (ribosomal protein L30)
- FTL (ferritin light chain)
- WSB1 (WD repeat and SOCS box containing 1)
- PSMA7 (proteasome 20S subunit alpha 7)
- TUBB4B (tubulin beta 4B class IVb)
- VIM (vimentin)
- PSD3 (pleckstrin and Sec7 domain containing 3)
- RPL23 (ribosomal protein L23)
- RPL38 (ribosomal protein L38)
- ASPH (aspartate beta-hydroxylase)
- RPS2 (ribosomal protein S2)
- HSP90AA1 (heat shock protein 90 alpha family class A member 1)
- YWHAE (tyrosine 3-monooxygenase/tryptophan 5-monooxygenase activation protein epsilon)
- ENO2 (enolase 2)
- HSP90B1 (heat shock protein 90 beta family member 1)
- AKAP12 (A-kinase anchoring protein 12)
- ACTG1 (actin gamma 1)
- RPS29 (ribosomal protein S29)
- BCOR (BCL6 corepressor)
- KPNB1 (karyopherin subunit beta 1)
- EIF1 (eukaryotic translation initiation factor 1)
- MYL12A (myosin light chain 12A)
- RPL37 (ribosomal protein L37)
- MYL12B (myosin light chain 12B)
- UQCRB (ubiquinol-cytochrome c reductase binding protein)
- RPS27 (ribosomal protein S27)
- RPS21 (ribosomal protein S21)
- S100A9 (S100 calcium binding protein A9)
- GPRC5A (G protein-coupled receptor class C group 5 member A)
- HNRNPH1 (heterogeneous nuclear ribonucleoprotein H1)
- ANXA2 (annexin A2)
- SCMH1 (Scm polycomb group protein homolog 1)
- S100A10 (S100 calcium binding protein A10)
- MCTP1 (multiple C2 and transmembrane domain containing 1)
- RPL13A (ribosomal protein L13a)
- RPL36 (ribosomal protein L36)
- PITPNC1 (phosphatidylinositol transfer protein cytoplasmic 1)
- RPL15 (ribosomal protein L15)
- HSPB1 (heat shock protein family B (small) member 1)
- HNRNPK (heterogeneous nuclear ribonucleoprotein K)
- UGGT2 (UDP-glucose glycoprotein glucosyltransferase 2)
- TBCA (tubulin folding cofactor A)
- HERC4 (HECT and RLD domain containing E3 ubiquitin protein ligase 4)
- EEF1D (eukaryotic translation elongation factor 1 delta)
- CALM2 (calmodulin 2)
- NOP56 (NOP56 ribonucleoprotein)
- PHF14 (PHD finger protein 14)
- SUPT3H (SPT3 homolog, SAGA and STAGA complex component)
- COX4I1 (cytochrome c oxidase subunit 4I1)
- ERRFI1 (ERBB receptor feedback inhibitor 1)
- IFITM3 (interferon induced transmembrane protein 3)
- ASAP1 (ArfGAP with SH3 domain, ankyrin repeat and PH domain 1)
- NAP1L1 (nucleosome assembly protein 1 like 1)
- PLCB1 (phospholipase C beta 1)
- ZMYND8 (zinc finger MYND-type containing 8)
- ADAMTS6 (ADAM metallopeptidase with thrombospondin type 1 motif 6)
- RPLP2 (ribosomal protein lateral stalk subunit P2)
- RPS28 (ribosomal protein S28)
- RPS17 (ribosomal protein S17)
- RPS5 (ribosomal protein S5)
- FNDC3B (fibronectin type III domain containing 3B)
- RACK1 (receptor for activated C kinase 1)
- RPL8 (ribosomal protein L8)
- HMGB1 (high mobility group box 1)
- CLTA (clathrin light chain A)
- TBC1D8 (TBC1 domain family member 8)
- TUBA1B (tubulin alpha 1b)
- NUFIP2 (nuclear FMR1 interacting protein 2)
- FN1 (fibronectin 1)
- PATJ (PATJ crumbs cell polarity complex component)
- FTH1 (ferritin heavy chain 1)
- NCOA3 (nuclear receptor coactivator 3)
- CYB5B (cytochrome b5 type B)

Set: Sodium Salicylate_SNU-1
Sodium Salicylate perturbation in SNU-1 cell line (Tahoe Therapeutics)
